GSE155973 Macroph-TSP1KO LFDiet Mm Liver
Homo sapiens, Enrichr library Diabetes Perturbations GEO 2022

Study: GSE155973
Set type: genes differentially expressed in disease samples or models against controls
Resource: https://appyters.maayanlab.cloud/#/Gene_Expression_T2D_Signatures

Up-regulated or higher (147):
- ADAM32 (ADAM metallopeptidase domain 32)
- ADCY1 (adenylate cyclase 1)
- ADGRF1 (adhesion G protein-coupled receptor F1)
- APBA2 (amyloid beta precursor protein binding family A member 2)
- ASIC5 (acid sensing ion channel subunit family member 5)
- B3GALNT1 (beta-1,3-N-acetylgalactosaminyltransferase 1 (Globoside blood group))
- B3GNT5 (UDP-GlcNAc:betaGal beta-1,3-N-acetylglucosaminyltransferase 5)
- BARX2 (BARX homeobox 2)
- BEAN1 (brain expressed associated with NEDD4 1)
- BMF (Bcl2 modifying factor)
- BMP3 (bone morphogenetic protein 3)
- C1QL4 (complement C1q like 4)
- CABP2 (calcium binding protein 2)
- CADM4 (cell adhesion molecule 4)
- CAMP (cathelicidin antimicrobial peptide)
- CCDC116 (coiled-coil domain containing 116)
- CCDC60 (coiled-coil domain containing 60)
- CCDC69 (coiled-coil domain containing 69)
- CCDC92B (coiled-coil domain containing 92B)
- CELA2A (chymotrypsin like elastase 2A)
- CHRNA4 (cholinergic receptor nicotinic alpha 4 subunit)
- CIB3 (calcium and integrin binding family member 3)
- COL6A5 (collagen type VI alpha 5 chain)
- COLGALT2 (collagen beta(1-O)galactosyltransferase 2)
- CPNE9 (copine family member 9)
- CTSE (cathepsin E)
- CYSLTR2 (cysteinyl leukotriene receptor 2)
- DCSTAMP (dendrocyte expressed seven transmembrane protein)
- DDX25 (DEAD-box helicase 25)
- DPF1 (double PHD fingers 1)
- DRC10 (dynein regulatory complex subunit 10)
- EVA1C (eva-1 homolog C)
- FABP5 (fatty acid binding protein 5)
- FAM124B (family with sequence similarity 124 member B)
- FAM222A (family with sequence similarity 222 member A)
- FAM229A (family with sequence similarity 229 member A)
- FCRL5 (Fc receptor like 5)
- FST (follistatin)
- FXYD7 (FXYD domain containing ion transport regulator 7)
- GABRE (gamma-aminobutyric acid type A receptor subunit epsilon)
- GCNT4 (glucosaminyl (N-acetyl) transferase 4)
- GCNT7 (glucosaminyl (N-acetyl) transferase family member 7)
- GDPD3 (glycerophosphodiester phosphodiesterase domain containing 3)
- GPRASP2 (G protein-coupled receptor associated sorting protein 2)
- GRM8 (glutamate metabotropic receptor 8)
- HAMP (hepcidin antimicrobial peptide)
- HSBP1L1 (heat shock factor binding protein 1 like 1)
- ID1 (inhibitor of DNA binding 1)
- IFI44L (interferon induced protein 44 like)
- IGFLR1 (IGF like family receptor 1)
- KBTBD13 (kelch repeat and BTB domain containing 13)
- KCNB1 (potassium voltage-gated channel subfamily B member 1)
- KCNQ2 (potassium voltage-gated channel subfamily Q member 2)
- KCNRG (potassium channel regulator)
- LEPR (leptin receptor)
- LILRA6 (leukocyte immunoglobulin like receptor A6)
- LRRC73 (leucine rich repeat containing 73)
- LRRN4CL (LRRN4 C-terminal like)
- METTL21C (methyltransferase 21C, AARS1 lysine)
- MLF1 (myeloid leukemia factor 1)
- MOXD1 (monooxygenase DBH like 1)
- MROH6 (maestro heat like repeat family member 6)
- MROH7 (maestro heat like repeat family member 7)
- MSANTD3 (Myb/SANT DNA binding domain containing 3)
- MSX1 (msh homeobox 1)
- MTMR11 (myotubularin related protein 11)
- MUC2 (mucin 2, oligomeric mucus/gel-forming)
- MYCN (MYCN proto-oncogene, bHLH transcription factor)
- NFE2 (nuclear factor, erythroid 2)
- NME5 (NME/NM23 family member 5)
- NUP62CL (nucleoporin 62 C-terminal like)
- NYAP1 (neuronal tyrosine phosphorylated phosphoinositide-3-kinase adaptor 1)
- OGDHL (oxoglutarate dehydrogenase L)
- PAX6 (paired box 6)
- PCDH20 (protocadherin 20)
- PCDHB6 (protocadherin beta 6)
- PDZK1IP1 (PDZK1 interacting protein 1)
- PHLDA2 (pleckstrin homology like domain family A member 2)
- PLCH2 (phospholipase C eta 2)
- PLEKHS1 (pleckstrin homology domain containing S1)
- PNPLA3 (patatin like domain 3, 1-acylglycerol-3-phosphate O-acyltransferase)
- PNPLA5 (patatin like domain 5, triacylglycerol lipase)
- PODNL1 (podocan like 1)
- POPDC2 (popeye domain cAMP effector 2)
- POPDC3 (popeye domain cAMP effector 3)
- PRDM5 (PR/SET domain 5)
- PRTG (protogenin)
- PSMB11 (proteasome subunit beta 11)
- PTH (parathyroid hormone)
- RAB3B (RAB3B, member RAS oncogene family)
- REEP2 (receptor accessory protein 2)
- REM2 (RRAD and GEM like GTPase 2)
- RGSL1 (regulator of G protein signaling like 1)
- RNF222 (ring finger protein 222)
- RPS6KA6 (ribosomal protein S6 kinase A6)
- RSPH9 (radial spoke head component 9)
- SCGB3A1 (secretoglobin family 3A member 1)
- SCN3A (sodium voltage-gated channel alpha subunit 3)
- SERP2 (stress associated endoplasmic reticulum protein family member 2)
- SH3RF3 (SH3 domain containing ring finger 3)
- SHISA7 (shisa family member 7)
- SIX6 (SIX homeobox 6)
- SLC22A13 (solute carrier family 22 member 13)
- SLC22A2 (solute carrier family 22 member 2)
- SLC27A6 (solute carrier family 27 member 6)
- SLC28A3 (solute carrier family 28 member 3)
- SLC38A5 (solute carrier family 38 member 5)
- SLC44A4 (solute carrier family 44 member 4)
- SNAI3 (snail family transcriptional repressor 3)
- SORCS2 (sortilin related VPS10 domain containing receptor 2)
- SPACA6 (sperm acrosome associated 6)
- SPDEF (SAM pointed domain containing ETS transcription factor)
- SPINK1 (serine peptidase inhibitor Kazal type 1)
- SRGAP3 (SLIT-ROBO Rho GTPase activating protein 3)
- SRSF12 (serine and arginine rich splicing factor 12)
- SSTR2 (somatostatin receptor 2)
- STAC3 (SH3 and cysteine rich domain 3)
- SYTL5 (synaptotagmin like 5)
- TCF23 (transcription factor 23)
- TCP11 (t-complex 11)
- TEKT5 (tektin 5)
- TEX9 (testis expressed 9)
- TFF3 (trefoil factor 3)
- TGFBR3L (transforming growth factor beta receptor 3 like)
- THEM5 (thioesterase superfamily member 5)
- TIGIT (T cell immunoreceptor with Ig and ITIM domains)
- TMOD4 (tropomodulin 4)
- TMPRSS3 (transmembrane serine protease 3)
- TNFRSF25 (TNF receptor superfamily member 25)
- TNFRSF4 (TNF receptor superfamily member 4)
- TNIP3 (TNFAIP3 interacting protein 3)
- TNR (tenascin R)
- TPTE (transmembrane phosphatase with tensin homology)
- TRPC3 (transient receptor potential cation channel subfamily C member 3)
- TSPYL5 (TSPY like 5)
- TTN (titin)
- UBE2QL1 (ubiquitin conjugating enzyme E2 QL1)
- UBTD2 (ubiquitin domain containing 2)
- USP51 (ubiquitin specific peptidase 51)
- WIF1 (Wnt inhibitory factor 1)
- WNT16 (Wnt family member 16)
- WNT6 (Wnt family member 6)
- XIRP1 (xin actin binding repeat containing 1)
- YPEL4 (yippee like 4)
- YY2 (YY2 transcription factor)
- ZBED6 (zinc finger BED-type containing 6)
- ZMYND10 (zinc finger MYND-type containing 10)
